Set: Benztropine (mesylate)_A498
Species: Homo sapiens
Database: Harmonizome dataset Tahoe Therapeutics Tahoe 100M Perturbation Atlas
Description: Benztropine (mesylate) perturbation in A498 cell line (Tahoe Therapeutics)
Set type: drug perturbation
Association: gene-drug perturbation associations by differential expression of gene following drug perturbation
Measurement: gene expression by RNA-seq

Increased expression (100):
CSF1, FTH1, CD44, NAMPT, PABPC1, ASPH, VEGFA, DDIT4, SERPINE1, PLOD2, TXNRD1, VCAM1, HSP90AB1, B2M, GAPDH, SPARC, EIF4G2, NUCKS1, PTMA, NDRG1, PDE4D, HSPD1, GPRC5A, KYNU, SPTBN1,
ARRDC3, TUSC3, CCL2, TGFBI, EEF2, MSN, CA12, NRP2, P4HB, G0S2, MT2A, MGST1, PDIA3, HSP90AA1, ABCA1, CANX, ENO1, MAP1B, SP3, PDIA4, ZFP36L1, DHRS3, B4GALT1, ICAM1, FTL,
TPM3, MYH9, ARPC1B, LOXL2, HDGF, AHNAK, IGF2BP3, ELF3, SAA2-SAA4, MX1, ACSL3, TPM4, SKAP2, EIF2S2, IRS2, APP, TOP2A, TPM1, PCLO, CXCL2, SLC2A1, TGM2, VCAN, RIPK2, MTDH,
RPS4X, CALR, APLP2, KTN1, ARL6IP1, MPZL1, SAA2, TMBIM6, ADAR, RPS8, DSTN, NRP1, RERE, PFN1, KMT2E, MTHFD2, LYPLA1, LYN, SETD5, ATP1B1, WASL, SLFN5, CD70, RNF213, GGNBP2

Decreased expression (100):
- TRIO (trio Rho guanine nucleotide exchange factor)
- GPC6 (glypican 6)
- FRMD4A (FERM domain containing 4A)
- HSPA5 (heat shock protein family A (Hsp70) member 5)
- VCL (vinculin)
- ZCCHC7 (zinc finger CCHC-type containing 7)
- ARIH1 (ariadne RBR E3 ubiquitin protein ligase 1)
- NAV2 (neuron navigator 2)
- RBM39 (RNA binding motif protein 39)
- RRBP1 (ribosome binding protein 1)
- RABGEF1 (RAB guanine nucleotide exchange factor 1)
- MDM2 (MDM2 proto-oncogene)
- IARS1 (isoleucyl-tRNA synthetase 1)
- CADM1 (cell adhesion molecule 1)
- CXCL8 (C-X-C motif chemokine ligand 8)
- NUFIP2 (nuclear FMR1 interacting protein 2)
- ZSWIM6 (zinc finger SWIM-type containing 6)
- TMSB10 (thymosin beta 10)
- VIM (vimentin)
- SOD2 (superoxide dismutase 2)
- SEC24D (SEC24 homolog D, COPII component)
- MON2 (MON2 regulator of endosome-to-Golgi trafficking)
- ATP13A3 (ATPase 13A3)
- EXT1 (exostosin glycosyltransferase 1)
- FRMD5 (FERM domain containing 5)
- RND3 (Rho family GTPase 3)
- COG5 (component of oligomeric golgi complex 5)
- RAB2A (RAB2A, member RAS oncogene family)
- MORF4L2 (mortality factor 4 like 2)
- TPST1 (tyrosylprotein sulfotransferase 1)
- RPS6KC1 (ribosomal protein S6 kinase C1)
- SCFD2 (sec1 family domain containing 2)
- COG6 (component of oligomeric golgi complex 6)
- HNRNPU (heterogeneous nuclear ribonucleoprotein U)
- KCNMA1 (potassium calcium-activated channel subfamily M alpha 1)
- SLC35F3 (solute carrier family 35 member F3)
- ESYT2 (extended synaptotagmin 2)
- TTC3 (tetratricopeptide repeat domain 3)
- YWHAZ (tyrosine 3-monooxygenase/tryptophan 5-monooxygenase activation protein zeta)
- KLF7 (KLF transcription factor 7)
- EIF3H (eukaryotic translation initiation factor 3 subunit H)
- DIAPH3 (diaphanous related formin 3)
- UGGT2 (UDP-glucose glycoprotein glucosyltransferase 2)
- HLA-B (major histocompatibility complex, class I, B)
- CEP95 (centrosomal protein 95)
- TP53BP1 (tumor protein p53 binding protein 1)
- FUS (FUS DNA/RNA binding protein)
- PDLIM5 (PDZ and LIM domain 5)
- NF1 (neurofibromin 1)
- NUP214 (nucleoporin 214)
- UBAP2 (ubiquitin associated protein 2)
- COL4A2 (collagen type IV alpha 2 chain)
- CRIM1 (cysteine rich transmembrane BMP regulator 1)
- NDEL1 (nudE neurodevelopment protein 1 like 1)
- ZNF644 (zinc finger protein 644)
- ANKRD10 (ankyrin repeat domain 10)
- AGAP1 (ArfGAP with GTPase domain, ankyrin repeat and PH domain 1)
- ZFC3H1 (zinc finger C3H1-type containing)
- RAB7A (RAB7A, member RAS oncogene family)
- TRA2A (transformer 2 alpha homolog)
- AKT3 (AKT serine/threonine kinase 3)
- UFM1 (ubiquitin fold modifier 1)
- LTN1 (listerin E3 ubiquitin protein ligase 1)
- EIF2AK3 (eukaryotic translation initiation factor 2 alpha kinase 3)
- COPA (coat protein complex I subunit alpha)
- NUP98 (nucleoporin 98 and 96 precursor)
- IGFBP3 (insulin like growth factor binding protein 3)
- SMC5 (structural maintenance of chromosomes 5)
- SDCBP (syndecan binding protein)
- SPAG9 (sperm associated antigen 9)
- VPS53 (VPS53 subunit of GARP complex)
- YTHDF3 (YTH N6-methyladenosine RNA binding protein F3)
- P3H2 (prolyl 3-hydroxylase 2)
- ATF3 (activating transcription factor 3)
- DDX17 (DEAD-box helicase 17)
- HBP1 (HMG-box transcription factor 1)
- NOP58 (NOP58 ribonucleoprotein)
- PDIA5 (protein disulfide isomerase family A member 5)
- TNS3 (tensin 3)
- MAPK8 (mitogen-activated protein kinase 8)
- EML4 (EMAP like 4)
- SUCO (SUN domain containing ossification factor)
- ARFGEF1 (ARF guanine nucleotide exchange factor 1)
- MARCHF6 (membrane associated ring-CH-type finger 6)
- TAF1D (TATA-box binding protein associated factor, RNA polymerase I subunit D)
- ARHGAP29 (Rho GTPase activating protein 29)
- BZW2 (basic leucine zipper and W2 domains 2)
- TGFA (transforming growth factor alpha)
- GOLGA3 (golgin A3)
- ARF1 (ARF GTPase 1)
- ZFAND3 (zinc finger AN1-type containing 3)
- CAPRIN1 (cell cycle associated protein 1)
- USP15 (ubiquitin specific peptidase 15)
- AKR1B1 (aldo-keto reductase family 1 member B)
- FBXO32 (F-box protein 32)
- ECT2 (epithelial cell transforming 2)
- TRPC4AP (transient receptor potential cation channel subfamily C member 4 associated protein)
- PMM2 (phosphomannomutase 2)
- ZEB2 (zinc finger E-box binding homeobox 2)
- AFF4 (ALF transcription elongation factor 4)
